Organism: Homo sapiens
Source: Enrichr library LINCS L1000 Chem Pert
Set type: genes differentially expressed after treatment with a drug or compound
Resource: https://clue.io/

Up-regulated or higher (105):
ASPA, ATF3, CA2, CASC3, CD163, CEBPB, CHIC2, CLEC11A, CNR1, COG4, CRIP1, CUL5, CXADR, CXCR4, DDB2, DDIT3, DDX21, DHRS7, DKK1, DNAJB2, DPH2, DUSP1, DUSP6, EIF1AY, EIF5,
FEM1B, FEZ2, FOSL1, FOXF2, FZD7, GALE, GFOD1, GPM6A, HMOX1, IFRD1, INA, ITM2A, KDM5D, KYNU, LIAS, LMO3, MOK, MRPL12, MRPL58, MRPS31, NAXD, NFU1, NOC3L, NOL7, NPDC1,
NSUN5, NVL, PARP2, PAX6, PEG3, PHIP, PIGP, PLPP2, PMP22, PRPF40A, PTP4A1, PTPRZ1, RAB11FIP2, RAMP1, RBM34, REEP1, REG1A, RGCC, RIOK3, RRAS2, RRS1, RSL1D1, RTN1, S100A7, S100A8,
S100A9, SAT1, SCG5, SERPINB2, SLC16A6, SLC35G2, SNAPC5, SPINK1, SPRY1, SPRY2, SRSF7, STAT1, SWAP70, SYNM, TBX2, TIMM17B, TIMM22, TIPARP, TPPP3, TRIAP1, TRMT1, TRMT13, TXNRD1, UFM1, WDR74,
ZCCHC8, ZEB1, ZIC1, ZNF239, ZNF593

Down-regulated or lower (178):
CCNG1, PBXIP1, EGF, CAV1, PHGDH, DEPTOR, CD47, PRSS23, SERPINH1, DAPK1, FDPS, PLOD2, CALD1, IDI1, ACSL3, VCAM1, FDFT1, HMGCS1, MMP2, EMP2, STMN1, CKAP4, ALCAM, MSMO1, LEPR,
SDC2, ADGRG1, FN1, FKBP14, LDLR, DAB2, AEBP1, LOX, TCIM, CYP1B1, P4HA2, LOXL1, TNFSF10, RAC2, IDS, THBS1, ACSF2, INHBA, FNDC3B, TGFBR2, GLIPR1, SPARC, BCAT1, TNIP1, TIMP3,
PAX8, CTSB, CALR, ADAM19, TNFAIP2, SQLE, DEPP1, LIPA, EPHB2, TMEM45A, SERPINE2, UCHL1, CCL2, TACSTD2, PEG10, RRBP1, GNS, CEMIP2, ASNS, ADD3, CNN3, SYNPO, KDELR3, MYLK, DPYSL2,
CYP51A1, FHL1, HAPLN1, TNS1, GALNT10, THBS2, ATP1B1, HSPA8, LAMB1, TNC, ALDOC, BNIP3L, TUBB, STAT6, KRT19, MATN2, NNMT, PDGFC, MYO10, PLA2G2A, ITGB3, SOD2, ABAT, TMEM14A, PALLD,
PDIA6, GNPTAB, ST6GAL1, NOTCH2, SORD, TPM1, SFN, DHCR7, IDH2, ITM2C, TIMP2, SNN, RUNX1, BHLHE40, COL1A1, PPP1R3C, LGR4, ITGA4, WIPI1, MAGED1, QPRT, GPX3, PDIA4, LAMC1, CETN2,
COL5A2, CLIC3, COL5A1, ANXA6, VLDLR, SCGB1A1, ADAM12, MFAP2, SLC39A14, CRYAB, LTBP2, NREP, FADS2, INSIG1, CHST15, MMP10, PLOD1, IMPA2, COMP, HMGCR, FGFR2, NT5DC2, PGK1, CCNG2, NFATC3,
UXS1, BMP1, CTSZ, CCL20, IGL, ARG2, SCD, C6orf62, NEDD9, CAV2, RTL8C, LITAF, GALNT2, ICAM1, TGFB2, ANPEP, IL32, LAPTM4B, RBFOX2, DEFB1, CPD, MYO1D, RAB11FIP1, DHCR24, TPST2,
COL8A1, DDIT4, CALU

Gene list: LJP006 HA1E 24H-QL-XII-47-1.11
